CPC009 A549 6H-BRD-K55844427-10.0
Homo sapiens, Enrichr library LINCS L1000 Chem Pert

Set type: genes differentially expressed after treatment with a drug or compound
Resource: https://clue.io/

Up-regulated or higher (69):
- ADD3 (adducin 3)
- ADH5 (alcohol dehydrogenase 5 (class III), chi polypeptide)
- AKR1C1 (aldo-keto reductase family 1 member C1)
- AQP5 (aquaporin 5)
- ARHGAP35 (Rho GTPase activating protein 35)
- ASAP3 (ArfGAP with SH3 domain, ankyrin repeat and PH domain 3)
- ASRGL1 (asparaginase and isoaspartyl peptidase 1)
- ASS1 (argininosuccinate synthase 1)
- ATP9A (ATPase phospholipid transporting 9A)
- ATXN2L (ataxin 2 like)
- AURKA (aurora kinase A)
- C11orf71 (chromosome 11 open reading frame 71)
- C2CD5 (C2 calcium dependent domain containing 5)
- C5 (complement C5)
- CARD8 (caspase recruitment domain family member 8)
- CASP10 (caspase 10)
- CBLL1 (Cbl proto-oncogene like 1)
- CCDC59 (coiled-coil domain containing 59)
- CCL25 (C-C motif chemokine ligand 25)
- CCR9 (C-C motif chemokine receptor 9)
- CD44 (CD44 molecule (IN blood group))
- CDH3 (cadherin 3)
- CDKN1C (cyclin dependent kinase inhibitor 1C)
- CEP76 (centrosomal protein 76)
- CHRD (chordin)
- CLCNKB (chloride voltage-gated channel Kb)
- CNPPD1 (cyclin Pas1/PHO80 domain containing 1)
- CNTN1 (contactin 1)
- CORIN (corin, serine peptidase)
- DHRS12 (dehydrogenase/reductase 12)
- DLEC1 (DLEC1 cilia and flagella associated protein)
- DNAJC6 (DnaJ heat shock protein family (Hsp40) member C6)
- DPT (dermatopontin)
- EPOR (erythropoietin receptor)
- FAIM (Fas apoptotic inhibitory molecule)
- FAM53B (family with sequence similarity 53 member B)
- FBXL12 (F-box and leucine rich repeat protein 12)
- FRS3 (fibroblast growth factor receptor substrate 3)
- FXR1 (FMR1 autosomal homolog 1)
- GM2A (ganglioside GM2 activator)
- GOLGA2 (golgin A2)
- GULP1 (GULP PTB domain containing engulfment adaptor 1)
- H4C4 (H4 clustered histone 4)
- HNF4G (hepatocyte nuclear factor 4 gamma)
- HOMER2 (homer scaffold protein 2)
- HTR3A (5-hydroxytryptamine receptor 3A)
- IL22RA1 (interleukin 22 receptor subunit alpha 1)
- ISL1 (ISL LIM homeobox 1)
- KCNK1 (potassium two pore domain channel subfamily K member 1)
- KIAA0753 (KIAA0753)
- MAPKAPK5-AS1 (MAPKAPK5 antisense RNA 1)
- MNAT1 (MNAT1 component of CDK activating kinase)
- MYBL2 (MYB proto-oncogene like 2)
- NOS3 (nitric oxide synthase 3)
- NOTCH1 (notch receptor 1)
- NPEPL1 (aminopeptidase like 1)
- NPHP4 (nephrocystin 4)
- NUBP2 (NUBP iron-sulfur cluster assembly factor 2, cytosolic)
- OSER1 (oxidative stress responsive serine rich 1)
- PHKB (phosphorylase kinase regulatory subunit beta)
- POLE2 (DNA polymerase epsilon 2, accessory subunit)
- PRCP (prolylcarboxypeptidase)
- RPA1 (replication protein A1)
- RREB1 (ras responsive element binding protein 1)
- SNCA (synuclein alpha)
- TRIM13 (tripartite motif containing 13)
- UBQLN2 (ubiquilin 2)
- UTP14A (UTP14A small subunit processome component)
- WIPI1 (WD repeat domain, phosphoinositide interacting 1)

Down-regulated or lower (27):
ABCC6, ADRA1A, AHNAK, AMDHD2, ANXA11, ASXL2, BBS4, C6orf62, CAPN1, CAPZA2, CD86, DAXX, DNASE1L1, DRAM1, EBAG9, FSD1, GAS2, GNA14, HNRNPH2, HOXA11, IGF2BP2, MAMLD1, MELK, MYO1F, PPWD1,
RBMX, STAT3
